Organism: Mus musculus (genes given as human orthologs)
Source: ChEA3 benchmark signatures
Content: genes that go up after a single transcription factor is knocked out, knocked down or overexpressed (GEO study)

Genes (309):
PSME1, RANGRF, ANK1, CTH, EDIL3, DDT, SESN1, BCKDHA, CSAD, CRABP2, S1PR3, IGFBP4, CPT2, GSS, ZCCHC3, ASPN, IFIT1, MAP2K6, CRIP1, LAMTOR2, CCL2, E2F5, ARHGEF9, PPBP, GAS2,
CIRBP, IQCB1, BLVRB, DYNC2LI1, HEY1, ETFDH, APOBEC1, SLC5A3, TTC3, KLHL22, MMP9, YPEL3, ACADM, KRTCAP2, CHST1, THBS3, S100A6, TAFAZZIN, G6PC3, CCL7, GET1, CASP4, PERP, RIGI, H1-1,
IFI44, VAMP8, POLD4, MATN2, TLR2, S100A13, RAP2B, SNORD49A, ARHGEF6, FZD8, KIZ, CCL5, NFKBIE, CLEC11A, TMEM134, MT1A, PHYKPL, CDKN2B, HACL1, CXCL10, CRYZL1, PCK2, PLA2G7, ZFAND1, ECHDC3,
SULF2, INPP5K, BBX, CX3CL1, CBR3, AKR1B10, BPHL, TGFBI, GEM, IL1R1, ITGA11, PLAT, STMN2, EXOSC5, SAMD9L, TMCO4, AKIP1, ABCD2, RAB3IL1, FSD1, NETO2, SAR1B, ALMS1, MRC2, EEFSEC,
MALAT1, TCP11L2, EVA1B, IL33R, PTN, SCUBE3, NAXE, GBE1, GATA6, SLC5A7, NSUN3, RRAD, SNORD49B, ANXA8, KYAT1, TTLL1, HAS2, DVL2, DHRS7, SLC46A1, KDM7A, APLF, PLCB3, HACL2, ENPP4,
IRF1, CDK19, EDA2R, CDA, NUPR1, ALDH3B1, ACTN3, NFKB2, IFT122, XIST, TMEM53, FMOD, TNFAIP2, TES, MIR20A, PRUNE2, NMI, PLEKHG4, EIF5A2, CAPS2, NAAA, RAB27B, RIPK3, IFI35, THOP1,
CTHRC1, ARHGEF2, BLNK, SLC26A2, MLH3, PFKL, ANGPT1, PBXIP1, LGR4, TST, ERRFI1, ALDH1L2, MRPS6, THBS2, ABCA5, ANPEP, ELOVL7, CDK5RAP3, OMA1, ABI3BP, PSME2, ZCWPW1, ACOT2, NAT9, VLDLR,
CLK2, LGALS9, IL13RA1, KPTN, EMB, HEBP2, TMEM176A, SLC43A3, EMILIN1, TRIB3, IL18, GSTA4, ACY3, PINK1, WDR31, OLFML3, SH3D19, OTOR, SESN2, KHDRBS3, NQO1, GABARAPL1, SLC7A11, CSRP2, SERF1A,
ACAD11, FETUB, TGM5, NLRP2, IL7, DYSF, IRGM, UROD, CYB5R1, ABTB1, KCNJ2, USP33, ARRDC4, MAPKAPK3, MIGA1, WDR45, S100A16, ID3, PFN2, PPP1R13B, LBP, DSEL, AQP1, TMEM176B, ETS2,
GLT8D2, POSTN, HDDC3, MYO1B, ZSWIM7, NARF, OSR1, MT2A, DAP3, PENK, SMPD2, CASP6, TARS2, COL3A1, ALDH6A1, NDN, FAM229B, MME, LAMA2, PCBP3, PRELID2, PYCR1, ACSF2, CLIP4, SYT12,
SPON2, SFRP2, ACAD10, PEX11A, IFI27, LYNX1, SNX15, PTGES3L, PCTP, ECM1, AFAP1L2, PLXNA3, CD47, MPG, AK1, EGR1, LRRC4C, MND1, IL18RAP, MMP28, KANK3, SCN3A, IFNGR2, TBC1D32, ARHGEF19,
LRRCC1, SLC16A4, CAVIN4, MANBA, ADAM8, CRYL1, KYAT3, IGSF10, FBXL6, SLC6A9, TXNIP, RETSAT, ABLIM1, EML2, DECR1, EPHB6, DGKA, MEDAG, GJB2, SCLT1, ACP6, AOC3, ABCD1, LXN, C3,
COTL1, F8, GSTA1, SLC18B1, TAPBP, CD74, HGF, ASAH2, QTRT2

Experiment: KDM2B OE MOUSE GSE34691 CREEDSID GENE 607 UP
